Organism: Mus musculus
Source: Enrichr library Gene Perturbations from GEO
Set type: genes differentially expressed after knockdown, knockout, mutation or overexpression of the named gene
Resource: http://www.ncbi.nlm.nih.gov/geo/

Up-regulated or higher (310):
2010016I18Rik, 4632404H12Rik, 4833420G17Rik, 5730408K05Rik, Abcb1a, Abcb1b, Abtb2, Adam3, Adgrg5, Aif1, Akap6, Akr1c18, Alox5ap, Anxa2, Ap1s2, Ap3m2, Apobr, Apoe, Appl2, Aqp11, Arap2, Arl4c, Arpp21, Art2b, Art4,
Asb2, Atf6, Atp1a3, Atxn1, AW112010, Axin2, Bbs12, Bcl2a1c, Btbd35f12, Btbd35f2, Btbd35f5, C030017K20Rik, C1qa, C1qc, Ca1, Cap2, Ccdc102a, Ccdc126, Ccl8, Cd200r1, Cd200r4, Cd63, Cd9, Cela1, Cfap74,
Chst2, Cish, Clec4n, Cln3, Cnga1, Ccr4, Cntn1, Crtap, Cst7, Ctla2a, Ctla2b, Cxcl10, Cyb5d1, Cyp20a1, Cyp4a31, Cyren, D16Ertd472e, Dcbld2, Dennd4c, Dennd6b, Dhrs3, Dnajb7, Dntt, Dqx1, Dtx3,
E330020D12Rik, Ecrg4, Edaradd, Egln3, Eif2s3y, Elovl6, Eme2, Endou, Eps8l1, Ermardl2, Evi2a, Eya2, Fads2, Fam169b, Fanci, Fcer1g, Fhip1b, Fhl3, Frmd4b, Garin3, Gbp8, Gdpd3, Gemin2, Ggt7, Glb1,
Glrx, Gm20747, Gm20806, Gm20809, Gm20815, Gm20831, Gm20852, Gm20854, Gm20865, Gm20917, GMCL1L, Gnptg, Gpnmb, Gpr146, Gpr183, Gpr83, Gstt2, Gsr, Gzma, H2-Q6, Hectd2, Hexd, Iffo2, Ifit3b, Igf1,
Igkv10-96, Igkv5-43, Il10ra, Il12rb1, Il12rb2, Il13, Il6ra, Il7r, Impact, Irf4, Izumo1r, Klf6, Klhl4, Lad1, Lair1, Leng8, Liat1, Lipo1, Lmo4, Lncpint, Lpxn, Sap25, Ly6a, Ly96, Lysmd2,
Lyz1, Lyz2, Lztfl1, Map3k5, Marveld2, Mctp2, Metap1d, Mfsd6, Mir142, Mir20a, Mir29b-2, Mirlet7f-1, Mirt1, Mlip, Ms4a7, Mthfsl, Mtrf1, Myo18a, Naaa, Nbeal2, Ncmap, Ndor1, Neurl3, Nxpe3, Or2y13,
Or4k37, Or4k47, Padi2, Pagr1a, Palm3, Paqr9, Pde3b, Pgm3, Pgpep1l, Phf7, Plac8, Plaur, Pld2, Plekha1, Plekhn1, Plk3, Podnl1, Ppcdc, Prag1, Prmt2ip, Prr33, Prxl2c, Ptch2, Ptger4, Qpct,
Rab19, Rab31, Rab4a, Rabep2, Rag1, Rag2, Ralb, Raph1, Rcbtb2, Rdm1, Rflnb, Rnf149, Rnf19a, Rnf19b, Rnpep, Rorc, Rpl39l, Rps13, Rundc3b, Runx2, S100a11, S100a2, S100a3, S100a6, S100a8,
S100a9, Scamp4, Sdf2l1, Sec61a2, Sema7a, Spic, Sh2b1, Sh2d1a, Siah3, Slamf6, Slc10a6, Slc25a2, Slc37a3, Slc39a4, Slc9a9, Sly, Smco4, Snora21, Snora34, Snora41, Snora61, Snora65, Snora69, Snora70, Snora7a,
Snord104, Snord116, Snord14e, Snord15b, Snord16a, Snord1b, Snord22, Snord38a, Snord42b, Snord47, Snord49a, Snord53, Snord68, Snord87, Snrpf, Snx32, Speer8-ps1, Spef2, Spin2j, Sprr2e, Srgn, Srsy, Ssty2, St3gal2, St3gal5,
TAZ, Tbx6, Tcn2, Tent5c, Tgfb3, Tgif1, Themis, Tmem106a, Tmem181c-ps, Tmem267, Tmem62, Tmprss4, Tmt1a3, Tnfrsf23, Tnfrsf26, Tonsl, Tpst2, Trat1, Trav7d-4, Ttc22, Ttyh2, Tut1, Txnrd2, Uap1l1, Unkl,
Vamp1, Vmn2r96, Wfdc17, Wfikkn2, Zbtb38, Zfp268, Zfp459, Zfp661, Zfp69, Zfp982

Down-regulated or lower (290):
2610042L04Rik, 4930533K18Rik, 4930555G01Rik, 5730471H19Rik, A130014H13Rik, A530021J07Rik, Abcg2, Actg2, Adamts6, Adh1, Ahr, Akap19, Akr1e1, Amigo2, Ankrd55, Anln, Apbb2, Arhgap11a, Arhgap20, Arhgap20os, Arl5c, Bnc1, Atp2b4, Atp8b4, B3gnt5,
B4galt5, Bach2, Bex1, Bex2, Bmyc, C1ql3, C1s2, Ca2, Camk2b, Castor1, Ccdc22, Ccl5, Ccnd2, Ccr6, Ccr8, Ccrl2, Cd160, Cd200, Cd24a, Cd55, Cd7, Cd80, Cd83, Cdh3, Cdkn2d,
Cdon, Clybl, Colq, Coro2a, Crip1, Crtam, Ctla4, Ctse, Cxcr3, Cxcr5, Cybrd1, Cyp2a12, Cyp2c65, Cyp4a14, D830030K20Rik, Daam1, Dapl1, Dclk2, Dusp4, Ebi3, Ecm1, Eea1, Emp3, Eno3, Entpd1,
Eomes, Epsti1, Ercc6l, F13a1, Fam111a, Fgl2, Flicr, Foxo1, Foxp3, Fry, G530011O06Rik, Gata1, Gch1, Rgs16, Gem, Gfod1, Gimap7, Gm10340, Gm10406, Gm10409, Gm10413, Gm10684, Gm10825, Gm12185, Gm12238,
Gm12592, Gm2237, Gm2888, Gm2897, Gm3002, Gm3020, Gm3173, Gm3264, Gm3373, Gm3500, Gm3558, Gm3636, Gm3667, Gm3696, Gm3739, Gm4841, Gm4956, Gm527, Gm5458, Gm5796, Gm5797, Gm8050, Gnb4, Golim4, Gpr137b,
Gpr15, Gpr55, Gramd2b, Gsap, Gsdmcl-ps, Gsta4, Gsto1, Gucy1a1, Gvin2, Gzmb, H2-Oa, H2-Ob, Hipk2, Hivep1, Hmgn3, Hopx, Ift80, Igfbp4, Igk-V28, Igkv1-117, Igkv4-91, Igkv6-15, Igsf23, Igsf3, Iigp1c,
Ikzf2, Ikzf4, Il1r2, Il2ra, Il2rb, Irak2, Itgae, Itgb8, Jaml, Khdrbs3, Kif23, Klk8, Klrg1, Knl1, Krt23, Lamc1, Lgals1, Lif, Lmna, Lrrc1, Lrrc23, Lrrc32, Ly6c1, Mapre2, Mblac1,
Mbnl3, Mcub, Mela, Mgarp, Mid1, Mir16-2, Mir181b-2, Mir30e, Mir505, Mpp7, Ms4a4c, Mtmr10, Mxd1, Myo10, Myo1e, Myo1f, Neb, Nefh, Nek3, Nfil3, Niban1, Ninj2, Nkg7, Nod1, Nr1h3,
Nr4a1, Nr4a3, Nrn1, Nrp1, Nrp2, Nt5e, Or2a57, Or2t48, Or2v2, Or51ag1, Or52b3, Or52e19b, Or6k14, Or7g29, P2ry14, Pcsk1, Penk, Pgm1, Pik3ip1, Pip5k1b, Pla2g4f, Plp2, Pou2f2, Prnp, Prr5l,
Prrg1, Ptger2, Ptpn4, Ptprv, Rab33a, Rab3ip, Rab7b, Rara, Rasgrp4, Rasl11b, Rell1, Reps1, Rgs1, Rln3, Rras2, Rtn4rl1, Runx3, S100a4, Sell, Selp, Serpine2, Sestd1, Sh3rf1, Sidt1, Skint8,
Slc15a2, Slc16a3, Slc22a2, Slf1, Smc4, Snord35b, Sntb1, Sostdc1, Sox4, Sprr2b, Spsb1, St6galnac1, St8sia6, Stfa3, Tasl, Tcf7l2, Tdrp, Tet1, Tff1, Thy1, Tigit, Tmem176b, Tnfrsf4, Tnfrsf9, Tpm4,
Tram2, Trav16d-dv11, Trav7d-6, Trim59, Tsc22d3, Tubb2a, Tubb2b, Uap1, Ube2l6, Vwa5a, Ypel2, Zfp786, Zfp937, Zfp991, Zranb3

Gene list: Bach2 KO mouse GSE42598 sample 2778
Study: GSE42598
